Organism: Homo sapiens
Source: Enrichr library LINCS L1000 Chem Pert
Set type: genes differentially expressed after treatment with a drug or compound
Resource: https://clue.io/

Up-regulated or higher (69):
ADRB2 AMIGO2 C14orf132 CA2 CD200 CDK5RAP3 CHI3L1 CPB1 CYBA DEPTOR DGLUCY DUSP6 EPB41L4B FABP4 FCGBP FUT8 GALC GOLGA8A GOLGA8H GRN GSN HDAC6 HOXD1 IFI27 IFI6
IFIT1 IFITM1 IFITM2 IGHMBP2 IL13RA2 IRS2 ISG15 LAMC1 LAPTM4B MACF1 MBNL2 MFAP5 MVP MYH11 NPDC1 NPIPA1 NPTX2 OXTR P4HTM PLAAT3 PLCB4 PLK2 PLPP2 PRAME RAB4A
RBP1 RGS5 RNASET2 RPS27L SCGB2A1 SDCBP SEZ6L2 SLC25A6 SLC75A1 SOX11 SPATA20 SPP1 SST TCTA TLE4 TMSB15A TOX VAT1 ZBTB10

Down-regulated or lower (48):
ANPEP ANXA2 AQP3 ARG2 BLNK BTG2 CAST CDK14 CHST15 CPM CSTA CYP1B1 DBI EFEMP1 FABP7 FGFR3 FKBP14 GABBR2 GABRP GATA3 GLIPR1 GPRC5A ID3 IGF2BP3 IGFBP5
KRT4 MAFB MLLT11 MSMB MUC4 NAT1 NELL2 NPY1R NR2F2 NUP85 PDE4B PHGDH PLPP3 PSPH RAB25 RAB31 RARRES1 S100A2 SERPINA1 SGCB SORD TMT1A WNT5A

Gene list: LJP006 HT29 24H-torin-1-0.12
